Organism: Homo sapiens
Source: Enrichr library LINCS L1000 Chem Pert
Set type: genes differentially expressed after treatment with a drug or compound
Resource: https://clue.io/

Up-regulated or higher (42):
- AQP3 (aquaporin 3 (Gill blood group))
- ASAH1 (N-acylsphingosine amidohydrolase 1)
- ATF3 (activating transcription factor 3)
- CA12 (carbonic anhydrase 12)
- CLU (clusterin)
- CRYAB (crystallin alpha B)
- DRAM1 (DNA damage regulated autophagy modulator 1)
- GSTM3 (glutathione S-transferase mu 3)
- H1-0 (H1.0 linker histone)
- H1-2 (H1.2 linker histone, cluster member)
- H2AC25 (H2A clustered histone 25)
- HERC6 (HECT and RLD domain containing E3 ubiquitin protein ligase family member 6)
- HLA-B (major histocompatibility complex, class I, B)
- HTATIP2 (HIV-1 Tat interactive protein 2)
- IFI6 (interferon alpha inducible protein 6)
- IFIT1 (interferon induced protein with tetratricopeptide repeats 1)
- IFITM1 (interferon induced transmembrane protein 1)
- IL32 (interleukin 32)
- IRF9 (interferon regulatory factor 9)
- ISG15 (ISG15 ubiquitin like modifier)
- KLHL24 (kelch like family member 24)
- LIMS1 (LIM zinc finger domain containing 1)
- MT1F (metallothionein 1F)
- MT1G (metallothionein 1G)
- MT1H (metallothionein 1H)
- MT1X (metallothionein 1X)
- NEU1 (neuraminidase 1)
- NPC2 (NPC intracellular cholesterol transporter 2)
- PAPSS2 (3'-phosphoadenosine 5'-phosphosulfate synthase 2)
- PLAAT4 (phospholipase A and acyltransferase 4)
- QPRT (quinolinate phosphoribosyltransferase)
- RBM47 (RNA binding motif protein 47)
- RDH11 (retinol dehydrogenase 11)
- RELB (RELB proto-oncogene, NF-kB subunit)
- RPS4Y1 (ribosomal protein S4 Y-linked 1)
- RRAGD (Ras related GTP binding D)
- SIX2 (SIX homeobox 2)
- SNHG32 (small nucleolar RNA host gene 32)
- SOD2 (superoxide dismutase 2)
- SQSTM1 (sequestosome 1)
- TCF4 (transcription factor 4)
- TFPI (tissue factor pathway inhibitor)

Down-regulated or lower (36):
ADH1B, ANO1, AREG, C7, CD36, CD99, CDH11, CDKN2A, COL10A1, COL1A2, COL4A5, COL6A1, CXCL13, DKK3, EMP2, EPHA3, FKBP5, GNG11, HNRNPD, KRT19, LCP1, LPXN, MICAL2, MPO, MYH10,
PDZRN3, PRKCB, PTGIS, PXMP2, RBP4, SELL, SLC5A6, SPRY2, SRPX, TFPI2, THBS2

Gene set: LJP008 HT29 24H-VE821-3.33
